# STH

Organism: Homo sapiens
Source: Harmonizome dataset LINCS L1000 CMAP CRISPR Knockout Consensus Signatures
Set type: gene perturbation
Association: gene-gene associations by differential expression of gene A following perturbation of gene B
Measurement: gene expression by L1000 assay

Increased expression (249):
EIF5A, DNMT3A, MBD1, CASP2, FN1, TFPI2, GLOD4, GNAS, CYP4B1, SLPI, LCP1, MT1X, ANXA1, DHRS2, SRPX, FABP4, FGG, KRT5, CSRP2, MAGEA3, ADGRL2, MT1G, CD200, GPM6B, TACSTD2,
MT1H, PXDN, MT1HL1, MTUS1, GPC3, FABP5, CHEK2, NID1, BCAT1, HEY1, CD93, PRAME, MT1E, AKAP12, IFI16, RPS6KA2, MGLL, TFPI, KCTD12, SCGB2A1, ALB, ARHGAP32, FHL1, POSTN, SRGN,
MT1F, SSPN, TM4SF1, KRT15, FXYD5, EIF2S3, SCGB2A2, ARID4A, MIA, UGT2B28, CX3CL1, WWTR1, CFI, AQP3, DMD, POLR2D, ROBO1, MOXD1, FGB, ABCA1, GJA1, AFP, KRT14, ATP1A2, KRT23,
MAOB, CFD, CA2, APOH, FZD6, FZD10, AQP1, MX1, SPARC, CDH2, RGCC, EGFL6, ASAP1, MME, ISG20, CNN3, MSX1, SGCE, FKBP5, PDZD2, PLCB1, SOX11, IL1RN, A2M, MAL,
SORBS1, NIBAN1, PITX3, GUSBP3, ERAP1, COL9A3, SSR3, MKNK2, PBX3, UBA6, CES1, MGP, ADGRL4, STK10, MT2A, PAPSS2, PALMD, CRABP1, COL3A1, SYNM, DZIP1, HNRNPL, PLLP, RBMS1, TAC1,
CALR, CDH5, EDN3, OXTR, RGS4, CX3CR1, GATM, SCUBE2, MPZL2, STC2, LAMP3, ALOX5, CRABP2, TEK, CEACAM1, F3, PELI1, VCAN, BBOX1, CSTA, MEOX2, AKR1C2, ANO1, SYNE3, GPX7,
DEFB1, NRN1, SPTBN1, THBD, TRIM22, TUBA1A, CNOT4, CD40, ADGRG6, NOLC1, TPM2, OGN, TNS1, CELF2, LRRC17, CAV1, PTBP2, CLDN10, NETO2, LAMA4, IFI27, HAL, DCHS1, ANXA2P2, DPYD,
IFI6, FLRT3, KRT7, PNMA2, ELOVL2, CRYBG1, TADA2A, FGA, MSR1, PTPRZ1, ARHGEF40, TAGLN2, SOX17, PRKCA, SCGB1D2, NRCAM, MCOLN3, PPP1R3C, CYB5R2, COL6A1, THBS2, SPRR3, LUM, DEPP1, S100B,
FBN2, CLDN5, HBB, MMD, AHNAK2, NDN, NREP, CHST15, ABCA8, ADAMTS1, SFRP1, IGF2BP3, LAMB1, TBC1D1, TRAF3IP2, BACH2, EMP2, MMP16, KRT13, SERPINB2, ITIH5, SLC47A1, HGF, DOK5, OLFML3,
LAMA2, IFITM2, KIAA0040, ANKRD11, F2RL1, C3, FXYD3, RBBP4, MECOM, EYA2, SYBU, SELE, MX2, UCP2, PEG10, TMCC1, CDKN1A, ITPKB, MATN2, MREG, ZNF232, VCL, ADD3, CD36

Decreased expression (249):
MAP7, GAPDH, TM9SF3, PTK2, DEGS1, EPHB2, CST7, CD8A, MMP9, COMP, CDH3, TXNIP, RHOBTB3, TPSAB1, CHN2, RAD23B, GZMB, KLRK1, SPINK2, CLDN3, GZMA, CCL19, NFATC3, MXRA7, CEACAM6,
PLA2G7, CRLF1, CXCL13, AGR2, ENC1, TMEM14B, SFRP4, NFKBIE, GALNT3, HNMT, CLDN4, GZMK, ATP8A1, EXPH5, HOPX, JMJD6, POLG2, ADAMDEC1, GATA6, CXCL9, VEGFA, RNASE1, CXCL3, ENPP1, SIDT2,
TARP, IDO1, NVL, ABCA2, SLAMF7, CDH17, REG1A, ZBTB38, MEA1, TTC38, TMPRSS2, PFKM, PDZK1IP1, CNPY3, TMEM14A, MYRF, GLO1, BANK1, ZDHHC11, PLXNB2, TFF3, IL2RB, AOC1, CDH11, CPVL,
TMEM106C, SLC27A2, SLC38A1, SLCO1B3, PRDX4, DNAJC12, CLCA1, GALC, DEFA6, IL18, GRAMD4, CKS2, DSE, ECI2, TOX3, GALNT1, CHKB, BIK, ACSL5, SYNE1, H2AC25, MAP3K5, SPATA20, COXFA4, LCN2,
ITGAL, WASHC3, MMP12, RAB33A, SPINK4, PTGDS, NKG7, ALDH3A1, HACD1, FIS1, REG3A, FUCA1, EPHA4, AMD1, MBL2, CEACAM5, ETS2, CA11, RXRA, TYMS, HOXC6, NPM3, BAG2, ARHGAP22, HSPA4L,
ERMP1, TSC22D1, KIF5B, TENT5C, CD2, TM7SF2, HCFC1R1, FTH1, NUCKS1, PGGHG, SLC7A8, ELL2, TOB2, SLC44A4, SGMS1, RNF19B, S100A12, RCHY1, GCNT1, PCSK1N, SMPDL3A, LLGL2, ESRP2, SEPTIN4, SLC7A5,
TMEM176B, LMNA, CCDC85B, WT1, CMTR1, SLC16A6, FAM53B, DMBT1, ARG1, AMDHD2, TRIB2, TRAPPC2L, CXCL10, SCO2, XCL1, NEO1, INPPL1, PHACTR2, NPR3, CHST12, PPP3CA, BATF, DEFA5, NMU, CST3,
ZBTB18, TYRO3, GOLIM4, PFDN4, KLK6, RHOB, CDR2L, MYCL, TMEM106B, MXRA8, PEX6, PCP4, MUC4, PID1, FPR1, POLR1D, ZC3H12A, CD3D, PDLIM3, CCDC47, PTMS, PTP4A2, RNF43, CIT, SORD,
H2AX, TGFBI, RETREG2, PALLD, SOX9, SYNJ2, H1-2, PTK7, CLCN3, USP48, CASP10, BASP1, TBCD, OARD1, TUBB4A, CYP1A1, ENPP2, C11orf21, CAMKK2, PPP6R2, PDE4D, SLC2A1, RAP2A, CYP26B1, SHTN1,
DYNC1LI2, GRHL2, ABCC10, TSPAN6, UBL3, NDRG3, CADM1, CTSW, PRUNE2, STK26, CCL5, PHF1, SKI, CHPF, TOB1, REG1B, DPM3, PLEK2, CXCL11, SLC29A1, ATXN10, IGFALS, CASP7, AURKA

Link: https://ncbi.nlm.nih.gov/gene/246744
